Organism: Homo sapiens
Source: Harmonizome dataset GEO Signatures of Differentially Expressed Genes for Viral Infections
Set type: virus perturbation
Association: gene-virus associations by differential expression of gene following viral infection
Measurement: gene expression by microarray

Increased expression (300):
DDX24, WAPL, CDKAL1, SIGLEC5, ADORA2A-AS1, PSPN, HSD3B7, TRIM39, SFPQ, HES1, RAB9BP1, TMEM174, NOPCHAP1, RPF1, CWC22, ID3, CALY, CXorf38, ZNF200, EMC7, LCN1, C19orf38, PCGF6, HAO1, DIMT1,
RNF139, ZNF766, KDM6A, H3C10, AMBRA1, ZNF668, MORC3, SLC8A1, CABP4, CEBPD, CSNK1A1P1, TMEM88, RBM15B, ABAT, REL, PABIR1, TAF9, COG5, RBM26, FEM1B, PRDM1, MOGAT3, AHR, H1-3, PRORP,
PKN2, OLIG1, ZNF623, EAF2, SCNM1, SLC11A2, ZNF281, MLANA, SGPP2, CCL19, CEBPB, KDM5B, NKPD1, HSCB, NKX3-1, LOC100507217, PNPLA8, ZNF562, SH2D5, ZNF438, PANK3, CDK12, AP1G1, SFR1, ARID5B,
DNAJC24, CHAC1, SLC25A52, FKBP4, TK2, POLR3C, ARHGAP27, TNR, SIRPB1, SAMD14, BTN2A2, WSB1, ZNF429, BANK1, PHF23, PNPLA5, CLCNKB, EXOC5, ARRDC2, DNAJC25, PRSS53, ATAD2B, ZNF597, GRAMD2B, RELA,
ARL8B, GLYCTK, EHBP1, ZNF750, ADAMTS8, TMEM184C, PTP4A2, ADH4, SCGN, ZRANB1, KLF1, FAM225B, LCMT2, SACK1D, RMC1, SDE2, TLK2, SP140, TTC32, RNF19A, C17orf100, GJB3, PRKRIP1, EGR1, ACVR1B,
ELOA, ELMO1, GSTM5, SNX9, RAB5A, KIAA0513, FKBP1B, ING1, ZNF778, LATS2, ZNF638, USP42, POLR1A, HSP90AB3P, CCDC43, LIMD1, PICALM, PCDHGB1, TMC2, NPEPPS, MIA3, PSMD5, MITD1, ZFAND5, WDR89,
STT3B, RAD1, GABRR3, AKIRIN2, ACVR2A, METTL13, PCGF5, ANKRD13C, ZDHHC22, NLGN2, IRX6, MOB4, NDUFB2-AS1, ZCCHC24, UBE2B, ZNF433, NFIL3, RABEP1, TRMT61A, SPAG9, STAMBP, SRP72, NR4A1, RSL24D1, ARMCX6,
FSAF1, FBXO42, SAMD8, PF4, REN, S100A7, SAMTOR, H3C4, HIC2, PPM1D, NIBAN1, TRAPPC2B, UBE2Z, ZNF654, SH3BGR, CXCL2, YIPF2, CPEB4, ZNF250, ZNF222, PIK3AP1, ABCD1, ZSCAN12P1, FOS, TIA1,
PTPN2, PRCC, CBLL1, PRP4K, DARS1, LY96, NLK, CSTF1, CYP1B1, NLGN4Y, LOC100131840, ACY3, HTATSF1P2, NIPA2, CEACAM19, NXT1, ITPR1, CELA2B, ZSCAN22, COL23A1, LPXN, CUL4B, FOXD1, C2orf69, ADAM17,
ZBTB7B, SIK2, ZFP1, MALAT1, MTRNR2L2, SOWAHC, STMN4, RIOK3, G0S2, H2AC12, KLF11, PPP2R5B, ENOX1, HSD17B14, EP300, LRRC37B, NETO1, BAG4, BFAR, NAGS, SEC63, RASGEF1B, CDKN2AIP, LURAP1L, INTS6L,
UBB, CXCL1, CHMP1A, PDZRN3, ZNF195, TBX10, DENND5A, PAFAH1B1, ADAM10, DENND4A, MXD1, PARD6B, SNCG, MEX3C, KCNN1, TC2N, MRPL22, MALT1, CHSY1, NTRK2, CRB3, HELQ, PHACTR4, SEMA4A, ELL2,
CELF5, CCDC134, OTUD1, UBE2D3, ADAM7, CBLN3, PTP4A3, PARP10, DBF4, SORD, PPP4R2, AVL9, TMEM11, H3C2, TLR1, RNMT, RP9P, PLIN2, UBXN2A, FBXW7, CREBZF, RYBP, BCL2L15, NKAPD1, TSPAN14

Decreased expression (300):
GNPDA2, VPS4B, ZNF404, ZWINT, HAT1, KRAS, CSTF2T, GTF2I, C1orf198, PPP1R21, RETSAT, MBOAT2, HPF1, RPL32P3, SLC35E4, SMC6, PYCR2, GIT2, RALGAPB, HMGB2, LRRC37BP1, AURKA, TSN, SUPT7L, SGPL1,
RSU1, MARCHF6, CLTC, MAB21L4, AADAT, DEXI, LUZP1, DBN1, AKR7A2P1, TRIQK, DTYMK, TMEM218, VDAC2, PREX2, PARK7, PRKCI, HOOK3, LOC257396, CNDP2, MZT1, COL7A1, RBM20, MRPL30, ANKZF1, PDGFC,
PPP2R3A, MMACHC, WDR1, PCMT1, PSAP, EED, RETREG3, RNF128, TYMS, FMN1, CNNM4, LDAF1, TMEM267, LNPK, INPP5E, TMEM230, FLJ21408, KHDRBS1, IQSEC1, FAM219B, HACE1, PPM1G, UROS, STRAP, ANAPC4,
RAB6A, SLC75A1, KIAA0930, NDUFA8, DNAJC3-DT, SEC11A, TMBIM6, ARPC1A, ZMYM2, ECI2, CDCA8, USP16, THOC7, GCLM, SMARCA4, FANCD2, SLC22A5, PTGR2, SERBP1, GPATCH4, ELAC2, ENDOG, HAUS1, RPS6KA1, BCL2L12,
HYAL3, PECR, LOC100233156, IGSF3, PSMC5, THOP1, DNMT1, SFTPD, RNPEP, PRDM10, PAIP2B, PDLIM5, SRP68, JMY, BUB3, DAZAP2, WDR12, A2ML1, IMPACT, BLOC1S5, KMT5B, COPA, SBNO1, TMEM167B, ABHD2,
C19orf12, TSPAN6, DQX1, DPY19L2, TMEM94, SPRYD3, RTF1, LOC642852, ANAPC16, LINC00597, PTPRF, RARS2, MOB1B, PPIP5K2, BTBD8, RUFY1, PRKX, RBM4, ZNF721, EIF3I, OGFOD2, CDK1, FLJ36840, TMEM14A, VPS41,
DHRS4-AS1, DOC2A, TFCP2, NOL7, ST3GAL5, TP53AIP1, POLG, HMGN2, TMA16, ALG10B, STXBP1, UPF3A, ARPC1B, HSPB1, OIP5-AS1, BPTF, MEIS2, BUD23, TAMM41, GTF3C1, RRS1, ESYT1, SEC62, SPAG8, ZDHHC7,
GALNS, SFTA3, PPP2CB, CEP135, KTN1, MACF1, PPIC, SMARCC1, CHP1, MMS19, ACAT1, USP19, BCCIP, DDX46, DKFZP564C152, WDR27, TMEM250, NEMF, NLRX1, TARDBP, LPP, GLI2, TBC1D9, HK1, PRKY,
MORC2, TMEM184B, CTNNA1, DIP2B, BDH1, STAT5B, ZNF471, DTD2, FAHD1, BCRP2, DENND6B, COX7A2L, EVL, PEX6, TXNL1, CMPK1, GNB1, BTRC, PIGQ, SLC7A6OS, ING4, LOC100288846, RNF14, POLR3H, MBTPS1,
ARL6IP1, COG6, SPCS2, MDH1, TRAPPC4, PLEKHG4B, GNG10, TUBG2, VPS13B, SYNCRIP, ATP6V0A1, TUBGCP2, ABI2, GLS, CNPY3, GPR157, CBFB, CDCA5, CECR7, CHCHD2, NMT2, STAC2, CCNI, MUC20, EPCAM,
FRA10AC1, SMPDL3A, LOC401052, ATP6V0C, IL11, MRFAP1, TFIP11, SDC1, OAZ1, HAUS7, SYTL2, TMUB1, UBR5, UBAC1, MCC, PDGFA, RO60, SLC35E2A, COX7A2, EPB41L4B, RWDD4, DNAAF5, PRMT2, CASC3, ZRANB2,
POP7, CHAF1A, TMEM52, CROCCP2, PRPF4, BLM, CENPO, MRPL1, BACE2, CTSH, EMC1, LOC100133050, SKP1, ELAVL1, COMMD10, SS18L1, DPH2, TP53INP2, MAPKAP1, RAD50, RDH14, RAB2A, HTT, MAEA, POLD2

Set: SARS-ddORF6_96Hour_23935999_GSE47961
Study: GSE47961
Link: http://www.ncbi.nlm.nih.gov/geo/query/acc.cgi?acc=GSE47961
